# CPC001 HA1E 24H-digoxin-10.0

Organism: Homo sapiens
Source: Enrichr library LINCS L1000 Chem Pert
Set type: genes differentially expressed after treatment with a drug or compound
Resource: https://clue.io/

Up-regulated or higher (171):
ADAM22, ADCYAP1, AHCYL2, AMPH, ANKRD10, ANKRD17, ANKRD40, ANXA4, AP1S1, AP2S1, APOO, APOOL, ARG2, ARHGAP28, ARHGAP33, ARHGAP35, ARL6IP4, ATP2B1, ATP2B2, ATP5F1D, ATXN10, AURKA, B4GALT6, BAHCC1, BCKDK,
BCL10, BCL6, BRCA2, BSG, CACNA1B, CALD1, CASP10, CCND2, CD44, CD8B, CD93, CDH15, CDKN1C, CDX1, CELP, CEP104, CFH, CGREF1, CIAO3, CLN5, CMC2, CPLX2, CSNK1A1, CST6, CTBP1,
CYP46A1, DCTD, DDX28, DHRS7, DLX2, DNAAF2, DPM2, DSN1, DTNA, DTNB, EED, EGF, EHBP1, ELAC2, EN1, EPB41L3, ERAP1, ERLIN1, ESS2, EVL, FRY, FTSJ3, GADD45A, GFRA2, GNAS,
GPR107, H2AX, HAVCR1, HCG4B, HFE, HGD, HIGD1B, HIGD2A, HNF4G, IDS, IER3IP1, IL16, IPO13, ITGA2B, ITSN1, IVNS1ABP, KCNS3, KLHDC8A, KLHL26, KLK8, LMCD1, LRPAP1, LSM14A, MAP2K5, MARS1,
MATR3, MBNL1, MPIG6B, MRPL24, MSX1, MYOZ2, NABP1, NARS2, NPAS1, NR4A2, NRIP2, NRIP3, NRXN3, NUDT21, NUSAP1, OSGIN1, OXSR1, PGAP3, PGM5, PLPBP, PPIC, PPIL2, PPP2R3B, PPP2R5B, PPP2R5C,
PRAMEF11, PRKAG2, PSORS1C2, PTGES, PTMA, PTPA, PWP1, RAD50, RAD51C, REG1CP, RER1, RNF128, RNF19B, RPL13, RPL23AP32, RTCB, SERPINA6, SERPINB2, SFI1, SLC14A2, SLC30A3, SLC35A1, SNX13, SORBS1, SPATA2,
SUB1, SULT1E1, SYK, TAF1A, TBC1D1, TCP10L3, TGFB2, TMEM63A, TNFRSF25, TRAM2, TRPM3, UBQLN2, UTP14A, WASHC3, XPNPEP1, XPO7, ZNF16, ZNF174, ZNF492, ZNF512B, ZWINT

Down-regulated or lower (269):
ABAT, ABCA2, ABCG1, ABHD6, ABO, ACAT1, ACKR1, ACSBG1, ADAM19, ADAM20, ADO, AGK, AGXT, AICDA, AJAP1, AKAP10, AKR1C1, AKR1C2, ALDH3B1, ALG6, ALMS1, ALPK3, AP1M2, AP3D1, APIP,
APRT, ARFGAP1, ARHGAP11A, ARHGAP22, ARHGAP32, ARHGAP33, ARMC9, ARNT2, ARPP19, ASAH1, ASF1A, ATF6, ATF7IP, ATP2C1, ATP7A, ATRAID, ATXN7L1, AVIL, BCAT2, BCLAF1, BIRC3, BLNK, BLOC1S1, BLVRA, BMP8B,
BNC2, BNIP3L, BUB1, C6, CACNG4, CACNG5, CADM4, CALHM2, CALM3, CALU, CASP2, CASQ2, CBLL1, CCHCR1, CCL13, CCL5, CCZ1, CD1E, CD28, CD4, CD7, CDC14A, CDH10, CDK13, CDK16,
CDK9, CDKL3, CEACAM5, CEACAM6, CENPC, CEP135, CEP43, CEP97, CFAP68, CHD3, CHIC2, CHL1, CHRDL1, CHRNA4, CHTOP, CLASP2, CLEC4M, CLEC7A, CLN3, CLTB, CLXN, COL19A1, COPB2, COPS8, COX8A,
CPSF1, CREBL2, CRISP1, CSNK2A1, CSPG4, CSTF1, CTAG2, CTSH, CUL4B, CYB5B, CYLD, CYP2E1, CYP2W1, CYP4B1, DAB2, DAPK1, DAXX, DBP, DCAF6, DCAF7, DCAF8, DCC, DCK, DDX3X, DEK,
DHRS2, DICER1, DIDO1, DKC1, DKK3, DNAJC22, DNAJC6, DOCK6, DOCK9, DSP, DTX2, DYNC2LI1, EEF1D, EFNA4, EHMT1, EIF3M, EIF5A, ELAVL1, ELF4, EMC8, EML3, EMP1, ENTPD2, EVA1B, EYA2,
FAIM, FAM193A, FAM53B, FAS, FASTKD2, FBXO11, FEM1B, FER, FGFR2, FIS1, FN1, FOXJ1, FPGT, FUBP1, FXR2, GABPB1-IT1, GALR3, GET1, GFI1, GJA8, GLCE, GNB5, GNG11, GOLGA7, GPR65,
GPRASP1, GRB10, GRID2, GRN, GUSBP11, GYPA, GZMK, H2BC8, HAND2, HBB, HBQ1, HDLBP, HEBP1, HESX1, HFE, HLA-DRB6, HMGCS1, ID4, IDH2, IFT122, IFT74, IL1A, IL6, ILF2, JUN,
KDELR2, KIAA0509, KIT, KNL1, LPGAT1, LYRM1, MAGI1, MAPKAPK2, MNAT1, MPC1, MPC2, MRPL12, MUC1, MYO10, NAV2, NOSIP, NOTCH1, NPEPL1, NPY4R, NR2C2, NUP133, NUS1P3, OXA1L, OXSM, PECR,
PIK3C2B, PIK3R4, PLOD2, PLP1, PLS1, PMM2, PTGER4, PWP1, PXN, RADX, RBM15B, RECK, RETREG2, RRP8, RSU1, SCARB1, SKIC2, SLC25A14, SLC38A6, SLC75A1, SLF2, SNCA, SPAG7, SSTR3, STIMATE,
STX4, STXBP2, SUGCT, TANC2, TATDN2, TMED10, TMEM109, TP53BP1, TRIM2, TSEN2, TSPAN4, TWF2, UFM1, USP6NL, UTP25, VIPAS39, XPNPEP3, ZDHHC6, ZNHIT2
